Organism: Homo sapiens
Source: Enrichr library HDSigDB Human 2021
Set type: gene signatures collected for Huntington's disease research
Resource: https://www.hdinhd.org/

Genes (167):
RAB18, H3-3A, CEBPD, ZNF107, PIP5K1C, PRRT2, ZNF732, ZNF777, HIGD2A, CELSR3, FBRS, PALD1, SLC12A9, SEPTIN11, COL5A1, ZNF708, GMCL2, ADGRB2, FOS, EIF2S3, VWA5B1, PMS2, CYTH2, HMGCS2, CCDC74B,
CCL27, PLEKHA4, TOB2, ILK, CCNDBP1, NTN5, ZNF117, FKRP, ARL5A, BICDL1, ETNPPL, HSPA1B, ZNF716, EVC2, KRI1, GPR161, HAUS2, PTPRK, INSL3, CRYBG2, VPS72, ARHGAP15, TRMT9B, PCDHA11, FLOT1,
ZNRF2, CORO1A, ALOX12B, ZNF90, INPP5F, VGF, EID2, RCC2, CORO2A, ZNF99, PDCD4, ORAI3, ANKS1A, PCDH8, MAPK4, WNT10A, CCDC74A, ZNF595, ZNF600, GUSB, ZNF354C, SLC60A1, IRF2BPL, NUDT3, FAM199X,
DPYSL4, ZC3H14, CCSER1, RAD52, RPL35A, OXR1, ZNF91, SLC2A14, MGRN1, SLC2A4, ZNF490, ZNF729, ZC3H7B, LORICRIN, CRY2, MARCHF4, PCDHB11, AJAP1, GPR150, H3-5, MATN2, DUSP6, C2, TNK2, PCNP,
LRRC27, KRT12, RORB, POR, PAMR1, KLHL22, WDFY1, FGF13, SATB2, TAFA2, PLPP6, FCN2, SLC35C1, IPMK, IGSF3, GLRX, EPAS1, TRIB1, SAMD14, PLA2G4E, DGKZ, POFUT2, ZNF718, ZNF208, AHCYL1,
S100A4, ZNF493, GOLGA2, TTPA, LRTM2, PCDHB12, TYW5, EIF2S3B, YOD1, ZNF726, SPIC, HSPA1A, PPP1CA, MPPED1, ZNF728, BTG2, HSD11B1, FCN1, IPCEF1, PLCXD2, IL6ST, SUSD2, GMCL1, SLC25A27, NOL9,
CCDC106, ZNF7, RALGDS, RNASE1, MLLT6, RALYL, HIGD2B, PRAG1, S100A10, PLVAP, SSTR3, FAM78B, SPIRE1, SMPDL3B, SLC2A3, RBBP7, ZNF880

Gene list: Genes Up-Regulated In Expression In Frontal Lobe Of Mbnl KO Myotonic Dystrophy Mice GSE68890
Study: GSE68890
